BRD-K23933733
Homo sapiens, Harmonizome dataset LINCS L1000 CMAP Chemical Perturbation Consensus Signatures

Set type: small molecule perturbation
Association: gene-small molecule associations by differential expression of gene following small molecule perturbation
Measurement: gene expression by L1000 assay

Increased expression (11):
STAT5B, IL13RA1, DERA, LINC02249, MAP2K5, USP3, DHRS7, ZNF133, ABCC2, SLC52A1, CHRNA1

Decreased expression (14):
CHMP4A NEDD8 PARM1 DNAJB6 PLA2G4A FIS1 SLC5A7 ZNF280B OR7E14P MPZL1 KCNK3 ACOT9 STX3 TOX4
